CPC006 U937 6H-(s)-(-)-bay k 8644-10.0
Homo sapiens, Enrichr library LINCS L1000 Chem Pert

Set type: genes differentially expressed after treatment with a drug or compound
Resource: https://clue.io/

Up-regulated or higher (82):
- AAK1 (AP2 associated kinase 1)
- ACKR4 (atypical chemokine receptor 4)
- ADGRL4 (adhesion G protein-coupled receptor L4)
- AGPAT5 (1-acylglycerol-3-phosphate O-acyltransferase 5)
- AKAP17A (A-kinase anchoring protein 17A)
- AMIGO2 (adhesion molecule with Ig like domain 2)
- ANAPC5 (anaphase promoting complex subunit 5)
- ANG (angiogenin)
- ANK2 (ankyrin 2)
- APEX1 (apurinic/apyrimidinic endodeoxyribonuclease 1)
- API5 (apoptosis inhibitor 5)
- ARHGAP25 (Rho GTPase activating protein 25)
- ATF6 (activating transcription factor 6)
- ATF7IP (activating transcription factor 7 interacting protein)
- ATN1 (atrophin 1)
- BCAT1 (branched chain amino acid transaminase 1)
- BHMT2 (betaine--homocysteine S-methyltransferase 2)
- BLOC1S1 (biogenesis of lysosomal organelles complex 1 subunit 1)
- BRF1 (BRF1 general transcription factor IIIB subunit)
- BTBD3 (BTB domain containing 3)
- BTNL3 (butyrophilin like 3)
- CAPZB (capping actin protein of muscle Z-line subunit beta)
- CCDC81 (coiled-coil domain containing 81)
- CCL18 (C-C motif chemokine ligand 18)
- CCNL2 (cyclin L2)
- CCR2 (C-C motif chemokine receptor 2)
- CDK10 (cyclin dependent kinase 10)
- CFH (complement factor H)
- CHRNA3 (cholinergic receptor nicotinic alpha 3 subunit)
- CLCN7 (Cl-/H+ antiporter 7)
- COPS8 (COP9 signalosome subunit 8)
- CPS1 (carbamoyl-phosphate synthase 1)
- CRB1 (crumbs cell polarity complex component 1)
- CSTF1 (cleavage stimulation factor subunit 1)
- CXCL13 (C-X-C motif chemokine ligand 13)
- CXCL5 (C-X-C motif chemokine ligand 5)
- CYB5B (cytochrome b5 type B)
- CYP2R1 (cytochrome P450 family 2 subfamily R member 1)
- DCHS1 (dachsous cadherin-related 1)
- DIDO1 (death inducer-obliterator 1)
- DNAH3 (dynein axonemal heavy chain 3)
- DNTTIP2 (deoxynucleotidyltransferase terminal interacting protein 2)
- DPH5 (diphthamide biosynthesis 5)
- DPM3 (dolichyl-phosphate mannosyltransferase subunit 3, regulatory)
- DUSP6 (dual specificity phosphatase 6)
- ECEL1 (endothelin converting enzyme like 1)
- EIF4B (eukaryotic translation initiation factor 4B)
- ESR1 (estrogen receptor 1)
- ETS2 (ETS proto-oncogene 2, transcription factor)
- EXO5 (exonuclease 5)
- FUBP1 (far upstream element binding protein 1)
- FXYD5 (FXYD domain containing ion transport regulator 5)
- GAS8-AS1 (GAS8 antisense RNA 1)
- GYPA (glycophorin A (MNS blood group))
- GYS1 (glycogen synthase 1)
- H2BC14 (H2B clustered histone 14)
- HESX1 (HESX homeobox 1)
- IGFBP2 (insulin like growth factor binding protein 2)
- IRF5 (interferon regulatory factor 5)
- ITCH (itchy E3 ubiquitin protein ligase)
- KCND3 (potassium voltage-gated channel subfamily D member 3)
- KRTAP9-9 (keratin associated protein 9-9)
- KSR1 (kinase suppressor of ras 1)
- LHCGR (luteinizing hormone/choriogonadotropin receptor)
- LSR (lipolysis stimulated lipoprotein receptor)
- NPEPL1 (aminopeptidase like 1)
- NPY4R (neuropeptide Y receptor Y4)
- NR2C2 (nuclear receptor subfamily 2 group C member 2)
- NR2E1 (nuclear receptor subfamily 2 group E member 1)
- PCMT1 (protein-L-isoaspartate (D-aspartate) O-methyltransferase)
- PLGRKT (plasminogen receptor with a C-terminal lysine)
- PRLH (prolactin releasing hormone)
- PYCR1 (pyrroline-5-carboxylate reductase 1)
- RAB31 (RAB31, member RAS oncogene family)
- SPAG4 (sperm associated antigen 4)
- TIMELESS (timeless circadian regulator)
- TM9SF3 (transmembrane 9 superfamily member 3)
- TRAPPC11 (trafficking protein particle complex subunit 11)
- VAPB (VAMP associated protein B and C)
- VIPAS39 (VPS33B interacting protein, apical-basolateral polarity regulator, spe-39 homolog)
- XK (X-linked Kx blood group antigen, Kell and VPS13A binding protein)
- ZBTB3 (zinc finger and BTB domain containing 3)

Down-regulated or lower (84):
ADRB3 APBA1 ARFGAP1 ARIH1 ASMT ATP2A3 BMP10 BRCA2 C1orf35 CAST CD80 CIZ1 CLDN15 COL6A2 CPN2 CYP51A1 DBNDD1 DMWD DNAH9 DNAJC22 DOCK6 DOCK9 DPYSL4 DUOX2 DUSP11
EDA2R EPHX2 EPOR EPS8L2 ESRRA FAM135A FASN GHRHR GNAT1 HNRNPH2 HNRNPL ICAM1 IER3 IGF2R ITGB2 KLHL26 KRT8P12 LMO4 NPEPL1 NQO2 NRSN2 NRTN P2RY14 PAX8 PCNX1
PDGFRL PKLR PKP1 PLSCR2 PLXDC1 PLXNA1 PTPRC REEP4 RFPL2 RGS5 RNASEH2A RPA1 RPAIN RPL18 RREB1 SCRN1 SERPINB13 SIKE1 SKP1 SLC14A2 SLC22A1 SLC29A1 SLC35F2 SPINK2 SPPL2B
SRC SSTR3 SUB1 TGM2 TRMT5 WASHC3 WNT7A WSB2 XPNPEP1
